# Practolol

Organism: Homo sapiens
Source: Enrichr library LINCS L1000 Chem Pert Consensus Sigs
Set type: genes differentially expressed after treatment with a drug or compound
Resource: https://maayanlab.cloud/sigcom-lincs/#/Download

Up-regulated or higher (249):
ABHD17A, ACSL5, ADAM12, ADD3, ADGRL2, AKT3, ALDH9A1, AMPD3, ANAPC5, ANK2, ANO1, ANXA3, APOBEC3B, APOBEC3G, APOL1, ARHGEF40, ARMCX2, ARMCX6, ATG3, ATP5IF1, ATP8B1, BASP1, BCL2A1, BHLHE41, BICC1,
BMPR1A, BRD2, BTN3A1, BTN3A2, C2CD5, CBR3, CCDC86, CCL4, CCL5, CD200, CD34, CD74, CD8A, CDC45, CDH1, CDH17, CHST7, COL16A1, COL1A2, COL4A2, COL5A2, COL6A3, COL7A1, CPQ, CPSF1,
CSF2RB, CSRP2, CSTF2T, CX3CL1, CXCL1, CXCL10, CXCL11, CXCL13, CXCL3, CXCL5, CXCL9, CYP4B1, DAPK1, DDX21, DEGS1, DGLUCY, DLD, DLK1, DYRK2, EDNRA, EFEMP2, EFNB2, EGFL6, EHBP1, EMILIN1,
ERAP2, EVC, EYA2, FABP5, FCGR3B, FGFR3, FHOD3, FMO1, FST, FSTL1, FYB1, FZD10, G0S2, GABRP, GALC, GALNT11, GALNT12, GBP1, GIMAP6, GMPR, GNG11, GOLGA8H, GPM6B, GSTZ1, GUCY1A1,
GZMA, GZMB, GZMK, HAS2, HEPH, HEY1, HMG20B, HSPG2, HTRA1, IDO1, IGFBP4, IL2RB, INAVA, INHBB, IRF1, ISLR, ISYNA1, ITGA6, ITGB1, ITGB1BP1, KAZN, KCNJ15, KCNJ2, KCTD12, KIF13B,
KIF5B, KIFAP3, KLHL21, KRT14, KRT5, LAMB1, LAMC2, LAMP5, LDHB, LGALS3BP, LGR4, LGR5, LIMK2, LXN, LY6E, MAF, MARCKSL1, MATN2, MBP, MDK, MECOM, MEIS2, MFAP2, MLLT3, MMP7,
MPPED2, MUC5AC, MX1, MXRA5, MXRA8, MYLK, NANOG, NAP1L2, NDN, NEFH, NID2, NLRP2, NR2F6, NRIP3, NTS, NXN, OAT, OGN, PBX1, PDE10A, PDIA3, PDZRN3, PGF, PIP4K2A, PLCE1,
PLEK, PLEKHA5, PLSCR3, PLXNC1, PMEL, PMEPA1, PNMA1, PNMA8A, PRKCQ, PROM1, PRR5, PSMB8, PTCH1, PTDSS1, PTEN, PTGDS, PTHLH, PTP4A2, PTPRN2, PUF60, RAB40B, RASA1, RBP1, RBPMS, RCBTB2,
RGS1, RNF144A, RSRP1, RUNX3, S100A6, SAMM50, SCD5, SCGB1D2, SCGB2A1, SCUBE2, SELE, SERPINB9, SFRP4, SLC26A2, SLC75A1, SMARCA1, SNAI2, SOX9, SRC, SRPX, SSPN, TAP1, TAX1BP3, TCF7, TCN1,
TESC, TGFB1I1, TGFB3, THBS4, TM9SF3, TNFAIP6, TNFSF10, TNIP1, TOB1, TSPAN4, UBE2C, UPF3A, UPK1B, USP48, VAMP3, VPS28, VWF, WDR7, WIPF1, WWTR1, XPNPEP1, ZBTB20, ZBTB38, ZNF423

Down-regulated or lower (245):
ABCB4, ABCB6, ACAT1, ACOX2, ADH1A, ADH1B, AGT, AIF1, AKR1A1, AKR1B10, AKR1C1, AKR1C2, ALB, ALCAM, ALDOB, ALOX5, AMBP, ANPEP, AOX1, APCS, APOA1, APOB, APOC1, APOC2, APOC3,
APOD, AQP1, AQP3, ASNS, ASS1, AZGP1, BID, BLNK, BSPRY, C4BPA, C4BPB, C8B, CALM3, CBS, CCN2, CD163, CD52, CD55, CD9, CD99, CDKN1A, CEMIP, CEPT1, CES1, CFD,
CHN2, CITED2, CLDN3, CLDN7, COBLL1, COMT, CPB2, CPD, CPVL, CRP, CST3, CSTA, CTH, CYB5A, CYP2E1, DAZAP2, DBI, DBNDD1, DDIT4, DHCR24, DHRS2, DNAJC6, DRAM1, DST, DYNLT3,
ECM1, EIF2S3, EIF5A, ELL2, EMP1, ERBB3, ERH, ETNPPL, F12, F3, FABP1, FABP7, FBP1, FKBP5, FMO5, FRY, FSD1, FUT9, G6PD, GABBR1, GAMT, GATM, GC, GDE1, GGCX,
GLUL, GOLT1B, GPNMB, GPRC5A, GPX1, GRIA2, HACD1, HAMP, HBB, HERPUD1, HHEX, HMGCS1, HMGCS2, HMOX1, HOPX, HOXB2, HP, HPGD, HPR, HPX, HSD17B6, HTATIP2, IFI30, IFITM3, IGFBP2,
IRS2, ITIH1, ITIH3, KRT18, LAPTM5, LBP, LMO3, LST1, LY86, MAFB, MAGEA12, MAGEA3, MAGEA6, MALL, MAN1A1, MAOA, MARCO, MB, ME1, MID1IP1, MPC1, MS4A6A, MSMO1, MSRB1, MT1E,
MT1G, ODC1, OLR1, PANK3, PCBP2, PDLIM5, PERP, PKM, PLA2G2A, PLCB1, PLG, PLP2, PLPPR1, PON3, PPL, PPP1R3C, PSMD10, PTPRO, RAB17, RGCC, RHOB, RHOBTB3, RIMS3, RNF130, RPL14,
RPL29, RRAGD, RSL24D1, S100A14, S100A8, S100A9, SASH1, SC5D, SCEL, SCNN1A, SCRG1, SEC24D, SEL1L3, SELENOT, SERPINA1, SERPINA3, SERPINB2, SERPINC1, SERPIND1, SFTPA2, SFTPB, SFTPC, SGK1, SLC19A2, SLC1A1,
SLC1A3, SLC27A2, SLC38A1, SLC38A2, SLC39A8, SLC43A3, SLC7A11, SLC9D1, SMPDL3A, SNX10, SSR4, SYBU, TCTA, TDO2, TF, TFPI, THBS2, TMEM123, TMEM158, TMEM45A, TMT1A, TNFRSF11B, TNNT1, TOMM22, TPD52L1,
TREM2, TRIB3, TSPAN7, TXNDC9, UBE2B, UBE2H, UGT2B17, UGT2B28, VAT1, VDAC1, VSIG4, VSNL1, VTN, WASF1, WASHC4, YBX3, YIPF5, ZBTB16, ZMAT3, ZNF91
